# neostigmine bromide-2432

Organism: Homo sapiens
Source: Enrichr library Old CMAP
Set type: genes differentially expressed after treatment with a drug or compound
Resource: http://www.broadinstitute.org/cmap/

Up-regulated or higher (100):
AAGAB, ADCK2, AGGF1, ALDH1B1, APOC4, APOM, ARFGEF2, ARHGEF16, ARSD, ATP10B, B9D1, BIRC3, BRF1, CACNA1I, CACNB2, CASP10, CCDC85C, CCN1, CCR5, CDH19, CFHR4, CHM, CLDN17, CLIC5, COL10A1,
DCTN2, EFNA4, EMC3, EPHA5, FBXL7, FOXN3-AS2, FSD1, GABRR2, GJB3, GLYR1, GPATCH2L, GSK3A, GSTA1, H3C8, HNF1A, HOXB9, HS3ST1, IL12RB2, IL1A, IRF2BP1, KRT24, LAMA2, LEF1, LOC100129503, LOC100289563,
LRP2, LSM14B, MAL, MAP4, MC2R, MICAL2, MLXIPL, MRPS12, NDUFA2, NPPA, NRCAM, NUDT18, OLIG2, PAX5, PDE4D, PDLIM7, PHLDB1, PIEZO2, PKD2L2, PLCH1, PLSCR4, PRAMEF11, PRODH2, PTAFR, PVR,
RAB13, RABEP2, RASAL2, RBFOX2, RGS12, RHOD, RPL10, SLC14A1, SLC17A7, SLC2A8, SLC49A3, SLC66A1, SLC7A1, SNCA, SORCS3, SOX15, SOX21, SRSF7, SSX3, ST3GAL4, TIAM1, WWC1, ZFHX4, ZFYVE9, ZMYND8

Down-regulated or lower (100):
ACADSB, ACVR2A, AEN, AGPAT3, AHCTF1, ANXA2P2, APOBEC3C, ARFGAP1, ATG9A, ATP10D, ATP7B, BGLAP, BPI, BRIP1, BRMS1, C22orf46P, C6orf47, CCDC71, CES3, COL15A1, CTSO, DDN, DEF8, DOK3, DPEP2,
ERCC6, FBP1, FGGY, FGL1, FJX1, FKBP9, FNBP1L, FOSB, FOXD1, GNRH1, GUF1, HNRNPA3P1, HOXA5, HPSE, IFT70A, KLHL28, KLHL36, LMAN1, LOC100287590, LPAR6, LRCH1, LY96, LZTS3, MAGEF1, MCTP2,
MEGF8, MIR22HG, MRAS, NECTIN2, NFE2L3, NIPAL2, OVGP1, PAK1, PGGT1B, PHC1, PIK3R2, PITPNM1, POM121, RAB33A, RAB3A, RAB3IL1, RNF31, RRS1, RUSC2, RWDD3, SERPINI2, SLC20A2, SLC9A1, SMARCD3, SNAPC2,
SSBP3, TBC1D19, TCTN1, TCTN2, TMEM209, TMEM254, TPT1P8, TRAF2, TRAPPC14, TRDMT1, TSC22D4, TTC4, TUFT1, USP19, VEGFC, WNT16, XAB2, ZBTB48, ZCWPW1, ZDHHC14, ZNF223, ZNF254, ZNF345, ZNF580, ZNF862
